Gene list: Oleanolic-Acid
Species: Homo sapiens
Database: Enrichr library LINCS L1000 Chem Pert Consensus Sigs
Set type: genes differentially expressed after treatment with a drug or compound
Resource: https://maayanlab.cloud/sigcom-lincs/#/Download

Up-regulated or higher (244):
KRT16 ASF1A SCGB1D2 HSD11B1 MUC4 GALNT12 DCK OAT RUFY3 BASP1 TFF3 KRT15 ECI2 HOXB7 CLCA4 SCGB2A2 LMO3 PLIN3 GTPBP8 SASH3 FBXO3 DDX60 KRT1 ITM2A PPARD
RFC2 DSP CCNB2 NR2F6 KRT10 PODXL FCGBP ABCG1 SCN3A HBB HBD CHI3L1 IQGAP2 KLK6 TSPAN1 TMPRSS4 RASGRP1 DRC9 JAKMIP2 S100A2 PCLAF CLCA2 WSB1 ADM FXYD3
HOPX CLEC2B RWDD1 GLTP RFK CEACAM1 LY96 MARCKS MVP CKAP4 S100A14 DSTN SERPINI1 MED23 GIPC1 SPP1 GALNT1 ZDHHC11 LPP HSD17B8 COMMD3 EHBP1 ADA GALNT7 CYP26B1
UPK1B KRT17 DAAM1 SPRR1B DNAJC12 ATP9A TNFSF10 TIPARP TM4SF1 CHI3L2 CSRP1 ZKSCAN1 SERPINB5 NFASC NPEPL1 LPAR1 PDGFRA BMP7 ISG20 PALLD AKR1B10 ACTG2 NEK7 EIF1AY CALML3
PDSS2 CD52 CXCL10 PCNA OPTN BDH2 MREG UFL1 NAV2 SCG2 TKT JAG1 MGAT4A ETHE1 DDX3Y KIF20A MFHAS1 PERP DEGS1 PLOD2 ATP6V1D ITGA6 RAB25 LYN GCLM
WLS TCF4 CXADR NR1D2 ENOPH1 MAP7 CCL17 CDK1 ACKR3 PCYOX1 CLDN8 MYO6 TSPAN5 CLCN3 ANO1 SPINK2 EGLN3 KRT6A KDM5D MEIS1 CLIC4 CA2 PI3 ADAMDEC1 S100A7
PLEKHA1 PFKP KRT14 LY75 PGAM1 PTPRN2 GCNT1 ENO2 CTSS FAM162A PEG3 RGL1 KIF5B PRKCQ CCND1 RPS4Y1 FABP7 WDR7 HEBP1 RBP1 B4GAT1 ME1 DHRS2 ZBTB38 KRT6B
SERPINB4 EPHA4 ABLIM1 S100A9 AIM2 ALDH3A2 F2R RHOH MRPL34 SWAP70 LY6D TOP2A LTBP1 AQP3 CEACAM5 BCL11B TACC1 MECOM CDS1 NRN1 CXCL13 SERPINB3 MED6 TOX SLC4A4
ALDH3A1 TFEC GSTO1 ATP6V0E2 KLHL27 STK17A CCL22 RPS6KA1 CLIC1 PLSCR4 BHLHE41 HPGD RPS6KA2 TPM4 PLPP3 GJA1 HNMT CLTB STAG3 TAGLN CPOX EPN2 TP63 WASHC4 ABI1
NSFL1C CFDP1 TGFA MYLK NR3C2 S100A8 KDM3A MAF AKR1C3 MMP12 ZW10 SPRR1A LIMA1 SCGB2A1 SLC1A1 GIMAP4 NINJ2 MACF1 PITX1

Down-regulated or lower (244):
PROSER1, FGF4, FGF13, SEMA3C, RPL10, FKBP9, PIK3C2B, ALB, PYGM, TRIB3, PHLDA1, XPNPEP1, SCUBE2, GPM6B, NGFR, HSPA6, EIF5A, SEC14L1, ADCY1, DYSF, STK10, ANXA9, CALCOCO2, PPM1H, THBS2,
NR2F1, RFNG, C4BPA, EVC, TAC1, CPA3, FOSB, CAPN6, PYCARD, PDLIM1, THBS1, SLC19A2, SMC1A, NLGN4X, IL6, PIK3CD, MAP1LC3B, SRPX, MAGEA1, CALCA, IGFBP4, GLT8D2, SERPINA3, SF3A1, S100A10,
CFD, RTN2, GSTM3, ITIH5, AP2B1, NID2, CDC45, TARP, SLCO4A1, ERCC1, PHACTR1, ORM1, ACO2, LGALS3BP, APOB, EEF1D, ASS1, YWHAZ, TCTA, GPX7, SERPINF1, ATF4, OGN, HSPA1A, ID1,
BGN, CSNK2B, RBPJ, MGP, NUTF2, FHL1, TNNT1, ARID5B, SH2B3, RFC5, PDGFD, ACOT7, PSAT1, ASPN, EDNRB, FLT3, ARMCX1, ARPC4, HAL, HMGN3, OSR2, LARP1, SH3TC1, OLFML2A, TLR2,
THBS4, MLF2, AZU1, PLIN2, INHBE, SCRN1, ADIRF, PEG10, USPL1, GPNMB, HTRA1, CNOT4, CDKN1A, TATDN2, ROBO1, ZDHHC4, RTL8C, TLN1, CYCS, CCN3, UCHL1, MYBPC1, AGR2, ADIPOR2, UBR4,
CPT1A, COPS7A, RELB, FCN3, CFP, TUBB6, ZBTB18, CD4, ZNF331, PGGHG, PSME3, PMM2, MMD, SRM, TNS3, AZGP1, CHRDL1, OLFM1, HUWE1, STC1, HOMER1, CPE, GALNT14, TPSAB1, ECPAS,
KRT18, ACAT2, LGALS3, S100A11, DKK1, TSPAN13, CRISPLD2, SULF1, SLC6A15, ELN, PTGS2, PRAME, POLR2I, TFPI2, NPY1R, RRP12, ATP6V0B, EPYC, ARHGAP29, MBOAT7, DMBT1, IL1R1, VNN1, FASN, GPI,
TGFB1, NFE2L3, ADGRA3, GLA, EGR3, SHC1, GOLGA8A, STAB1, IRAK3, AQP1, OGT, WDR6, LPIN1, PAFAH1B3, PER1, ADAMTS1, PPP1R15A, RAMP3, SLC7A1, VWF, EIF3G, TCIRG1, ZYX, STC2, HSPB8,
EIF3D, SRPRA, CRP, ATP6V0D1, TMX4, ODC1, APOD, COL6A1, PTGER3, CTH, CSF3R, CILP, SLIT2, PTDSS1, AOX1, EIF5, SLC35E2B, TOR1A, HSPG2, CCL20, L1CAM, ANXA2, VDAC1, TEAD4, PTGIS,
GATA2, MAGEA12, RHBDF1, ATG101, LDOC1, PLXNC1, CES1, OLFML2B, TGFBR2, MMP19, PRTN3, VCAM1, IFITM1, MAMLD1, LAPTM4B, GPD1L, STUB1, CETN3, TSC2
